Lamotrigine-26 mg/kg in CMC-Rat-Heart-1d
Rattus norvegicus, Enrichr library DrugMatrix

Set type: genes differentially expressed in rat or human cells and tissues after a compound
Resource: https://ntp.niehs.nih.gov/drugmatrix/

Up-regulated or higher (282):
Abra, Acadl, Acadm, Acads, Acadvl, Acat1, Acox1, Adamts1, Adamtsl4, Adra1b, Akr1b1, Akt1, Alas1, Alpk3, Anpep, Anxa1, Ap2m1, Araf, Arf5, Arhgap21, Arl6ip5, Armc8, Atf3, Atp2b1, Atp5mc2,
Atp5mf, Atp5pb, Atp5po, Bag3, Bhlhe41, Bola1, Bpnt1, Brox, Btg2, C19h1orf198, Camk1, Capn15, Casq1, Cav1, Ccl2, Ccnd2, Cdh13, Cfl1, Chchd3, Chst10, Cidea, Cnn3, Col4a1, Col6a1, Cox14,
Cox18, Cox5a, Cox6a2, Cox7b, Cpd, Cpt2, Cryab, Csrp3, Ctsd, Cxcl11, Cycs, Dcxr, Ddc, Ddx6, Dhrs7c, Dlat, Dram2, Dsp, Dusp2, Echs1, Eif4a1, Eif4e2, Eif5b-ps1, Enc1, Etfb,
Ewsr1, F3, Faap24, Fabp4, Fahd2a, Fam107a, Fam76a, Fh, Fitm2, Fkbp1a, Fmc1, Foxa3, Fth1, Fyttd1, Gabarap, Gadd45a, Gatad2b, Gclm, Gldc, Glod5, Gmpr, Gstp1, Hadhb, Hand1, Herpud1,
Hipk2, Hmga2, Hmgb1, Hnrnpk, Hrc, Hrg, Hspa4, Hspb6, Hspb7, Hspb8, Ibsp, Id1, Idh3g, Ier2, Ifngr1, Il2rg, Inha, Irf2bpl, Irf7, Irf9, Isca1, Isg20l1, Ivd, Ivns1abp, Jam2,
Kcna2, Kcnt1, Klf9, Kmt2b, Ldb3, Lgals3, Lmcd1, Lmod2, LOC100125365, LOC120101643, Luc7l2, Mag, Man1c1, Map2k5, Marchf6, Marcksl1, Mavs, Mdh2, Med1, Mfn1, Mpst, Mrfap1, Mrps15, Mrps9, Mtus1,
Myadm, Mybpc3, Myh9, Mylk3, Ndrg4, Ndufb10, Ndufb8, Ndufs2, Ndufv2, Nedd4, Nexn, Nfyc, Nit2, Nlgn2, Nme2, Nnt, Nptxr, Nrep, Nt5e, Obscn, Pabir1, Pcca, Pcmtd2, Pcsk7, Pde4dip,
Pdia3, Pdk2, Pdk4, Pdlim1, Pdlim3, Pdp1, Pecr, Penk, Per1, Pgk1, Pgm2, Phlda1, Plaat3, Plcg1, Plec, Pmpca, Pofut2, Poglut3, Polr2f, Popdc2, Ppfibp1, Ppp1r18, Ppp2cb, Ppp3r1, Ppp4r3a,
Prdx2, Prkar1a, Psma5, Psmc2, Psmd12, Psme1, Ptpa, Pts, Puf60, Qki, Rab11a, Raly, Ramp2, Rapgef5, Resf1, Retsat, Rmdn1, Rpl29, Rps6, Rtn2, Sars1, Schip1, Scn1b, Scn4a, Sdhb,
Sec31a, Selenow, Serf2, Sert1, Sertad1, Sesn1, Sh2d3c, Shank3, Slc25a20, Slc25a3, Slc2a4, Slc4a1ap, Slpi, Slu7, Smad5, Smim7, Sod2, Spop, Srrm2, Srsf11, Srsf5, Stk10, Strn4, Swi5, Tacr1,
Tcea3, Tcf4, Tcp11l2, Tfam, Tfg, Tgoln2, Tie1, Timp4, Tle5, Tln1, Tmed2, Tnf, Tnfrsf12a, Tnnt2, Tob2, Tpm4, Trak1, Trib1, Tspan12, Ttn, Uqcrh, Urod, Use1, Usp14, Usp2,
Vegfb, Vps29, Vps51, Xirp1, Ybx1, Zfp36, Zfp36l2

Down-regulated or lower (318):
Abhd8, Abi1, Acaa2, Acss2, Acta1, Actn2, Adora3, Adprhl1, Afg3l2, Agl, Ahdc1, Akr1a1, Alas2, Anapc5, Anp32e, Apoe, Arid2, Arl2bp, Asic3, Atp1b1, Atp5f1a, Atp5f1c, Atp5f1d, Atp5mc3, Azi2,
Bcas2, Bckdhb, Bmal1, Btbd1, Btbd2, Btf3, Bzw2, Calm3, Camk2g, Casq2, Cavin1, Cavin2, Cavin3, Cbx6, Ccdc47, Ccl6, Ccn2, Ccn3, Ccng1, Ccni, Cd74, Cdc42, Cdc5l, Cfap20, Cggbp1,
Chmp5, Chordc1, Churc1, Cisd1, Ckm, Clic5, Cltc, Clu, Cnn1, Coa5, Col1a1, Copa, Copb2, Cops4, Cops9, Coq7, Cox10, Cox7a2l, Cpt1b, Crym, Csde1, Cul3, Cxcl12, Cxxc5, Cyp51,
Dcn, Ddi2, Ddx27, Ddx50, Decr1, Dlc1, Dnpep, Doc2g, Dpp7, Dynll1, Eef1b2, Eef1g, Efr3a, Egln1, Egln3, Ehd4, Eif4g2, Eif5, Eln, Esd, Fam111a, Fam162a, Fam98a, Fblim1, Fbln5,
Fbxo6, Fbxo9, Fbxw5, Fez2, Fhl2, Flna, Fundc1, G0s2, Gars1, Gbe1, Gda, Gja1, Gnb1, Golga7, Gpc1, Grpel1, Gsta2, Guk1, Hadh, Hbs1l, Hcfc1r1, Hddc3, Hhatl, Hibadh, Hmgn1,
Hprt1, Hspa5, Hspa8, Hspb3, Htra3, Igfbp5, Ilk, Immt, Inpp5a, Itga7, Itgb1bp2, Itm2c, Kank1, Katnbl1, Kgd4, Lamp1, Lamtor2, Ldha, Ldhb, Lhfpl6, Lman1, LOC120102456, LOC690109, Lrp1, Ltap1,
Ltbp4, Lum, Mcee, Mcrip2, Me3, Med10, Mfn2, Mims1, Mlip, Mpc1, Mrpl15, Mrpl16, Mrpl30, Mrpl41, Mrpl43, Mrpl45, Mrps16, Mrps30, Mrps31, Mrps5, Mrps7, Myh11, Myl3, Nap1l4, Napa,
Ndufa10l1, Ndufa3, Ndufa5, Ndufaf8, Ndufb11, Ndufb5, Ndufs7, Nfe2l2, Nfib, Nme1, Nptn, Nsmaf, Nudt4, Osbpl9, Otud4, Pacc1, Palm2akap2, Pcbp1, Pcsk6, Pfdn5, Pgam1, Pgap6, Phb2, Pkig, Plaa,
Plekhf1, Plin3, Pln, Pmp22, Pmvk, Pnrc1, Popdc1, Postn, Ppa1, Ppp1r3c, Ppp2ca, Psma2, Psmb7, Psmd2, Psmd4, Psmd6, Ptgis, Ptpn11, Rack1, Ranbp9, Rarres2, Rere, Rhot1, Rnase4, Rnf10,
Rnf114, Rock2, Rpl12, Rpl21, Rpl23, Rpl32, Rps10, Rps11, Rps15, Rps19, Rps20, Rps3a, Rps8, Rrad, Rraga, RT1-Da, Rtl8a, S100a4, Scoc, Scp2, Selenof, Selenop, Septin4, Serpini2, Sf3b2,
Sft2d1, Shmt2, Slc25a4, Sln, Snx3, Snx5, Sorbs2, Sparc, Sparcl1, Spink8, Sptbn1, St3gal6, Stxbp3, Sulf2, Dst, Sumo3, Sypl1, Tagln, Tbca, Tceal8, Tcp1, Tfrc, Tgfb3, Tgm2, Tigar,
Timm21, Tjp1, Tln2, Tmcc2, Tmed7, Tmem147, Tmem256, Tmem38a, Tmpo, Tnni3, Tns1, Tpm2, Trim72, Tsen34, Tspan3, Ttc1, Tubb4b, Txn1, Txnip, Uba3, Ube2e2, Ube2j2, Ubxn6, Uhrf2, Uqcc2,
Uqcrc2, Uso1, Usp5, Vdac2, Vdac3, Vim, Vwf, Wdr18, Wdr83os, Wls, Wsb2, Xpo7, Ybx3, Ywhah, Zeb1, Zfand6, Zfp330, Zfp36l1
